Organism: Mus musculus (genes given as human orthologs)
Source: Harmonizome dataset RummaGEO Drug Perturbation Signatures
Set type: drug perturbation
Association: gene-drug perturbation associations by differential expression of gene following drug perturbation
Measurement: gene expression by RNA-seq

Increased expression (1142):
PLPP2, PLSCR3, MSR1, CCR4, OR14J1, TAGLN2, SIKE1, MAPK7, SCAMP4, CD151, S100A11, TPD52L2, CLDN2, TICAM2, OR10J5, B3GALNT1, TMEM170A, CD48, NECAP2, CAMKK2, COL6A3, TCAF1, TWF2, PIAS3, HRCT1,
FCGR1A, SEC14L1, CIAO2A, RGL2, CLDN3, NBDY, SSBP4, C1QA, SMIM15, GSKIP, TMEM273, INPPL1, SPATS2L, SPATS2, LRRC66, SEPTIN2, CEP57L1, POMGNT2, SLC1A5, ITGA5, MEP1A, FGL2, ORAI3, B3GALNT2, SUSD3,
SLC25A36, C1QC, JRKL, PARD6B, EPS8, BBIP1, YY2, GAL3ST1, TWIST1, ARHGEF40, CEP152, POFUT1, CLDN18, RPGR, ZNF512, COL5A1, CFP, SMIM3, ACTN1, NOX1, EVI2A, CASTOR2, CSTB, NFATC4, RAD51B,
PDE4A, LAPTM5, EEF1AKMT2, CCND3, METRNL, OLFML2B, GALK1, SH2D3C, TAPBPL, AGPAT1, PRICKLE2, ZNF444, IFT54, CDKL3, RPUSD1, SWSAP1, MYO9A, PKIG, OAZ2, MCUB, LMNA, PFAS, BAK1, TMEM184C, EDA2R,
EHBP1L1, KIF3C, RIMS3, TBC1D9, LY6D, ABLIM1, B4GALT2, ZNF219, BHLHA15, CCDC66, ZFYVE1, AP3S1, FANCG, APOA4, PPP1R36, PLXND1, PHLDA3, HDAC9, NEK1, KYAT1, PAQR4, ANGEL2, HEXIM2, GTF3A, RBM43,
KITLG, CYBC1, LHX6, LRATD2, PPP1R9B, ZDHHC16, TRAM1, C1orf216, SLC49A3, MATN2, RND2, VPS26C, LGMN, RNF157, FLYWCH2, RBIS, MAPKAPK3, CYP21A2, HTATIP2, PPIF, MYOZ1, CXCL14, PHACTR2, MAPK3, TTC5,
JDP2, CPE, MEX3A, IRF2BP1, TMEM51, MEX3D, TREML2, PASK, ZFP90, TMEM165, MFAP3, MPPED2, PPP1R14B, SIRT6, EHD2, DTX3, MYO18B, MAOA, PNMA8B, CFAP47, ZFP28, BAD, HTRA3, BHLHE22, LSM2,
REPIN1, ISYNA1, CENPW, CHMP4C, CXCL16, PWWP2B, STK38, SLC6A6, VAMP4, ZKSCAN7, CCNQ, RBFOX2, PERM1, DNMT1, ULK3, TMEM41A, NPDC1, TSPAN9, TSSC4, RELB, ITIH3, SHC2, POGLUT1, GNG2, EXOSC8,
LACC1, SRD5A2, ANXA5, VIM, FHL3, TMEM268, PHLDA2, ANAPC4, OGT, SACK1A, METTL21A, TMEM164, FBXL8, HIC1, PTPRO, ZDHHC18, SPPL2B, MFAP2, ADAP1, EFS, FAM3A, ARHGEF16, SLC25A35, TTYH3, TARDBP,
UNC93B1, AK7, ANXA9, BSN, FKBP11, USP35, HCK, TMEM190, CLDN1, LPCAT1, RPGRIP1L, SERTAD3, TMEM263, HSPB2, TENT4A, SMYD2, IRAG1, AIF1, PLEKHA4, C19orf38, CLIC1, TTC14, TPM1, CAMKK1, CIZ1,
TTC12, GALNT6, DERL3, CSTF3, IFT74, ITIH5, MYO7B, PANX1, RFX5, CFAP74, ATP5IF1, CPXM1, UPF3B, PSPN, PKM, CTSC, ENGASE, ENTPD7, SLC35C1, LYRM9, UAP1L1, SMIM33, WNT5B, JPH4, ASAP3,
B4GALT7, RTN4RL1, FUT7, CEP19, CTSS, KIF3A, LRFN3, RTTN, MYO1F, CD44, BIRC2, UBE2D1, DYNLT2, TRPC3, REEP4, SMPDL3B, TEKT5, CD320, CYB561A3, FAAP20, IFT22, TNFRSF21, SEC22A, AP1S2, IHH,
MOB3A, CTC1, TRIOBP, ZNF2, CORO1A, RAP1GAP, RHOG, PUS3, SLC38A1, FOXP2, MTMR11, ACTA2, IQGAP1, SLC29A1, DBNDD2, RDH11, DEPDC1, DOCK11, MAZ, RANGRF, LMOD1, TMEM108, LPXN, GYS1, CYP39A1,
FUT8, MMP7, NXT1, PLET1, KMT5A, GRAMD1A, PWWP2A, ST8SIA4, RASGRP4, RORC, C1QB, SLC18B1, IGIP, ASAH1, GPX7, VCAN, TASL, COL17A1, PARP11, ERLIN2, MANBA, EMP2, POLR2H, STEAP2, GFRA4,
VILL, ZBTB45, BCAT2, B4GALNT2, FNDC10, SYCP2L, TRPM6, RASSF7, CCDC32, ARHGEF25, SMPD3, ZDHHC15, TRMT1L, ANKRD40, DPEP2, HJURP, HOXC4, TRIM56, HNRNPM, PNN, DRC2, OR7C2, PPM1K, COL6A1, RIMKLB,
ARHGDIB, POU2AF3, NKAIN1, FREM1, ZMYM3, TRPV2, BTBD6, TLR9, GLB1, GPX3, IL18BP, CFAP44, RAP2B, P2RY12, TP53RK, GNPDA2, IZUMO4, DNPEP, MAGED2, FAM167B, C19orf47, WDR86, CACNB3, ETFBKMT, ZNF7,
RRAS, SLC18A1, PRR12, FBLIM1, LRRC2, ADD1, TCIRG1, IL7, ZSWIM9, MYOF, PLP2, ALPI, HAP1, TGFB2, TMEM53, ANXA4, RADX, TMSB10, CCDC87, THYN1, CCHCR1, MXRA8, NKX3-1, ZFP57, MS4A5,
PFKFB1, FGL1, RNF183, PRSS8, C11orf98, ELK3, BTK, DQX1, ARAP1, CUL7, CAPN10, EHD1, LDAF1, ATP13A2, FRA10AC1, CDK6, RPS6KA1, AMN, ATP10B, GALNS, HDAC8, AP5M1, DET1, ARRDC1, TCHP,
VASP, C19orf67, FAM234B, DPH6, ISG15, CAPN5, BAIAP2L2, THAP3, SYT14, HPGDS, B9D1, FBXW9, FBXO2, CXorf38, IRX5, ST3GAL2, SH3BGRL3, SPI1, CDIN1, ADAMTS7, RFTN1, MMP11, CEP162, OCLN, TXNDC5,
TMEM25, APRT, DMPK, KNG1, BRCA1, HEYL, PAK1, TMEM237, HOXB4, TMEM179B, C3AR1, DDX25, TMEM129, TLCD3A, PSAP, MSANTD2, GRAMD1B, HNRNPR, TNC, SCN7A, EVA1B, AP1S1, NUP62, FMO4, CKB,
LONRF2, LOC728743, TBKBP1, SPOPL, GMIP, SLC39A13, HSF2BP, CYB561, ICA1L, CYTH4, TPRA1, MIOX, ADAM12, ST6GALNAC4, SRSF9, CCNG1, CALD1, FAM174B, ISM2, GCNT1, FKBPL, TLNRD1, FPR2, EMP3, PIGU,
MYCT1, ANO10, EME1, ARHGAP45, REEP1, DDX17, CRB3, INTS3, EPHB4, CCR2, PACC1, NIPAL3, ZMYND10, CCDC92B, EVL, UBXN2B, IL10RB, SLC17A9, OSBPL3, RGS7BP, RASA4, PXYLP1, MTHFD2L, TRMT44, DUSP18,
PILRA, ZMYM1, CD9, SGSM1, GMNN, MAB21L4, PLD2, CBR1, GHRHR, SLC44A3, GPC2, PARS2, STRIP1, APCS, TMEM43, TREM2, TM6SF1, PBXIP1, ASIC1, EXO5, MOGAT2, FKBP1A, ESR1, AVPI1, DCAF4,
IKBKE, MAGEH1, GNGT2, ZFR2, NTS, ZNF324, POLD3, CDK2AP2, NT5C3B, TEDC2, GPX8, ASRGL1, ANXA2, FBXL19, SIX5, TMC6, NADSYN1, DOK2, SIRPA, LRRC25, PTRH1, SNX6, TJP2, FCER1G, RPUSD4,
ARB2A, SMOC2, POPDC3, CENPO, ALOX5AP, FAM131A, NOL4L, LIX1L, SPICE1, RAP2C, RP2, FRS3, AFP, TSPAN7, FUT4, POU6F1, YWHAH, ZNF207, PROCR, SAMD14, LIPT2, ZNF341, RTKN, TLR6, CDK4,
POGLUT2, RAD50, METTL15, FGD1, TMEM9B, CREB1, SLC22A17, SPTSSA, NHEJ1, RASL10B, ARHGAP15, POLD4, TYROBP, MAP9, MYPOP, PROSER2, SLC16A7, CAMK1, TRPM4, AHNAK2, PWWP3A, FAM171A2, ATP6V0A4, HSBP1L1, TMEM86A,
DNAJC1, GTPBP3, LRRCC1, PDIK1L, BIVM, PHF19, GTF2H4, PACSIN3, DLL4, EFCAB5, C20orf144, ARHGAP30, S100A6, PPT1, CCDC181, NPEPPS, ARHGEF6, POLK, HDX, UNC13B, ZRANB2, CCDC122, CD52, ZBTB4, ZNF213,
MARVELD2, ARHGAP22, FLOT1, IQCC, RNH1, NXN, RNASEH2B, BLOC1S2, COL1A2, ARHGAP28, LTBP3, CROCC, CSK, AP3M2, HUNK, H2AC25, SNX1, CTBP2, MPG, CTSD, ARL4C, CLIP2, INF2, CALHM6, KLHL8,
DOK1, RNASEH2A, TNFAIP8, CCDC106, DYNLL1, NCK2, JPH3, TOR4A, NEURL1, PDE6D, PPCDC, DNAAF3, PTCD2, PRDM6, MRPL3, FAM216A, CMTM7, TMEM106A, PRCP, CGN, SLC31A2, CCDC191, MLKL, RAB3D, RUBCN,
GLTP, MARVELD1, GJB3, SPEG, RBP1, FOXA1, ATP6V0E2, ZNF329, TGM1, AOC3, SLC9A5, CCDC40, C3orf70, NODAL, DNASE1L1, MYZAP, ADRB3, FMNL3, ZNF3, PACRG, TSEN54, P2RY6, ARRB2, NTPCR, MGST3,
CRTAC1, EREG, PLD3, CISH, CD72, CENPS, AXL, ATOX1, FBH1, SERINC2, MMP14, PLD4, SRCIN1, ZBTB12, SFXN3, CHML, SNX33, PDE3B, ORAI1, ZBTB40, PPT2, CDPF1, AIG1, ST14, TLR1,
GGTA1, PTGIR, MLLT3, ZBTB37, NRIP2, RTL6, PDIA5, LY6K, PDE6C, FBXL14, LGALS3, RNF34, SLC11A1, MECOM, SPNS2, LMBR1, UNC119, PBX2, PARVG, B4GALT6, CEP55, PDLIM4, GINS2, RGS19, SPARC,
NGEF, PPP1R18, C1orf74, ENKD1, ZNF248, THEM6, LY86, CLHC1, RAD52, TGFB1, PARM1, RAB3B, CD180, LRTM2, DCLRE1A, SFI1, TBC1D13, GGH, TM6SF2, BATF3, BANP, EXOC3L2, CAPNS1, TNFRSF10B, HNF1B,
ABHD8, LRWD1, NIPA1, RAB23, LZTR1, CYBA, SLC43A1, DNAJC24, FUNDC1, HCST, AHNAK, KANK2, CRY1, HMGN3, NKIRAS2, ABCG1, C12orf43, ATP8B1, TBX20, TFEB, EID2B, VWA5B1, TAGAP, PAFAH1B3, NUCB2,
TPI1, CCDC88B, PHLDB3, TLE6, TFRC, PLD1, BCDIN3D, SOCS5, TRAPPC14, LUC7L3, PIK3C2B, POLM, REXO4, COL3A1, DNAJC22, SCUBE1, ATXN3, PLXNB1, ZNF260, HACD4, CARD9, RHNO1, GRHL3, GRK3, THNSL1,
KMT5C, INPP5E, NCF1, NAGS, SEPTIN9, PEA15, COL5A2, BRD3, RCAN3, CIBAR1, RNF141, CD53, ID4, ZBTB8A, PKIB, TIA1, INKA2, NAV1, RASSF6, SEPTIN4, TRIP10, CD84, PURA, ARHGEF19, EML2,
LPP, DCAF17, STX2, EPDR1, SAMD1, PGBD1, HOXB2, SPATA6, EIF5A2, INTS11, TMEM138, EFHC1, MFGE8, CCDC61, TMSB4X, HMCES, HACL1, EDNRA, APBB1IP, HRH1, TSPAN15, VEGFC, TTC9C, HSPA4L, TEKT2,
LRRC45, ELOVL1, PIK3R5, SOX4, ARHGEF2, RITA1, RTN3, ZNF865, SLC16A12, TIMP1, FABP7, ODF4, TMED3, ANKRD10, ZNF35, PHETA1, CAVIN1, CLDN5, AHRR, UBD, NUP210L, PLPP5, CYP17A1, KLHL6, FZR1,
CPTP, CCDC14, PSRC1, GNG5, TP53I11, AJUBA, NPHP1, SALL1, GMCL1, ALDH3B1, PHLDB1, FERMT1, PIDD1, GRM5, PYGB, CDHR2, DLG3, SEC11A, IGFBP3, TPD52, ANKRA2, MPP1, CEP68, TADA2A, GOLGA1,
SDF2L1, PARP16, ECSCR, RABL2B, DHX57, TTLL12, SNTB1, SLC35B2, MOV10, MMP27, UBQLN4, CASKIN2, PROSER3, ZBTB8B, ARMC2, ITGA3, SSH3, TERF1, FAM20C, MFSD12, ZNF385A, SLC17A1, PTK7, CDA, CAV2,
APOC2, LOXL1, ARPC1B, TAF6, SRC, P2RY13, DPF1, SIVA1, NQO1, ZFP14, FXYD1, SAMD10, GPNMB, CD63, FGF2, NLK, SLTM, FBXO45, VMA12, TNFRSF11A, CRYZL1, IFT122, LIN37, ARPC5, CCDC148,
TTC8, DLX4, KAT2A, NR1I3, CAPG, IRF5, CD302, MGST2, RAB34, SLC7A4, VSIG10, TMEM60, SLC39A5, CDH17, TELO2, PITPNM3, FHL2, CKS2, KLHL25, PLIN3, PER3, ABCD2, CLEC12A, SSTR3, MTA3,
DIPK1A, PLGRKT, BBLN, COL22A1, JAKMIP3, LRRC4C, RPL29, S100A10, MBLAC1, LY75, GMDS, TSPAN17, TIMM21, PRMT2, PRDM10, CACFD1, NDE1, SLC27A3, ZNF414, PRKAB1, ALG10, WRAP73, THBS3, COL1A1, ANKRD55,
NELFB, PRKCD, CRYM, PGK1, SLC25A4, DACT3, ADGB, MAL2, RAC2, ARHGAP19, TAF1C, SPMIP3, N4BP3, BEND6, LGI3, TRADD, TMEM45A, GIPC2, CFLAR, ANXA3, SCN1B, FAM241B, ATP6V1G2, TNFSF12, ROGDI,
PIP4K2A, IFT81, COLGALT1, TPCN2, CCDC125, LGALS1, SLC24A3, ZNF566, TSPAN4, WFDC3, SH3BP5, SLC3A1, ARPC1A, ARHGAP9, ARL11, NFKB2, RPAP3, KRCC1, DKK3, SAMD5, PABPN1, AP2M1, IGSF8, BASP1, ATPSCKMT,
RHPN1, PDLIM2, NT5M, C2orf72, GATD1, TBXAS1, FXYD5, MTFMT, LOXL3, PHLDB2, FMO1, ENKUR, BCKDK, RPP38, PLA2G4C, TNFAIP2, HS2ST1

Gene set: GSE169155_5_v_4_acetaminophen_mouse
wildtype id apap strain c57bl/6 sex male intraperitoneal injection liver group acute vs alkbh8def id apap strain c57bl/6 sex male intraperitoneal injection liver group chronic (RummaGEO, )
Study: GSE169155
Link: https://rummageo.com/term-search?q=GSE169155
